# CRCGN016_MCF10A.TP53.M_24H:B09

Organism: Homo sapiens
Source: Harmonizome dataset Carcinogenome Chemical Perturbation Carcinogenicity Signatures
Set type: small molecule perturbation
Association: gene-small molecule perturbation associations by differential expression of gene following small molecule perturbation
Measurement: gene expression by L1000 assay

3,3',4,4'-tetrachloro-1,1'-biphenyl 10.6 um perturbation at 24 h in MCF10A.TP53.M (Carcinogenome)

Increased expression (10):
ACAA1 STK10 AGR2 MELK GSTZ1 PLEKHJ1 CAMSAP2 GNA15 COMP SOCS2

Decreased expression (10):
OXA1L, HEATR1, NLRP4, CCNB2, RPS5, PCCB, TOR1A, DAD1, RPL8, RPL18
